BRD-K01121114_AT-MLPCN CSC-006_PC3_6.0_h_10.0_um
Homo sapiens, Harmonizome dataset LINCS L1000 CMAP Signatures of Differentially Expressed Genes for Small Molecules

Set type: small molecule perturbation
Association: gene-small molecule associations by differential expression of gene following small molecule perturbation
Measurement: gene expression by L1000 assay

Increased expression (37):
ATF4, SNHG32, GADD45A, STEAP1, AARS1, PHGDH, SLC7A11, CHAC1, MOCOS, ASNS, PMAIP1, LPL, MYC, CARS1, DDIT4, 1060P11.3, NIBAN1, PCK2, TRIB3, CCL20, IGFBP2, GARS1, LMO4, ASS1, TSC22D3,
CBS, H1-0, G0S2, PSAT1, PTGS2, ARG2, IFRD1, CXCL2, ALDH1A3, DDIT3, CEBPG, PELI1

Decreased expression (16):
ID3 ID4 PMP22 EFHD1 FGFR3 HBB MARCKS MFAP5 CRIM1 TIMP3 GRB7 SRGN S100A8 HSPA1A ADIRF ATF5
